# zinc acetate_homo sapiens_gpl570_gds1617

Organism: Homo sapiens
Source: Harmonizome dataset GEO Signatures of Differentially Expressed Genes for Small Molecules
Set type: small molecule perturbation
Association: gene-small molecule associations by differential expression of gene following small molecule perturbation
Measurement: gene expression by microarray

Increased expression (419):
ACTN4 ADAR ADSL AFG3L2 AIMP2 ANAPC5 AP2M1 APBB1IP APEX1 ARCN1 ARF4 ARPC2 ARPC3 ATIC ATP5F1B ATP5F1C ATP5ME ATP5PB ATP5PO ATP6V1F ATXN10 AURKA BAG6 BASP1 BAZ1B
BCCIP BCLAF1 BICD2 BIK BOLA2B BRI3BP BTF3 BUB3 BZW2 C11ORF48 CAD CAP1 CAPZA1 CBS CBX1 CCDC69 CCNI CCT3 CCT5 CCT8 CD53 CD74 CDC123 CDC20 CDK1
CDK4 CFAP20 CHCHD3 CHERP CLPTM1L CLSTN1 CLTA COPB1 CORO1A COX4I1 COX5A COX6A1 COX6B1 COX7A2 CS CSE1L CWC15 CYC1 CYCS CYFIP2 DAAM1 DARS1 DBI DCAF13 DCAF6
DCK DDX18 DDX21 DDX39B DDX47 DESI2 DHFR DHX15 DKC1 DNAJC2 DNAJC9 DOK3 DRG1 DYNLL1 EAF2 EDRF1 EEF1E1 EIF1 EIF1B EIF2A EIF2S1 EIF2S2 EIF3B EIF3CL EIF3D
EIF3K EIF3L EIF4A3 EIF4G1 EIF4G2 ELAVL1 ELOC ETF1 EXOSC3 FABP5 FAF1 FAIM FAM107B FAM120A FAU FCRLA FDFT1 FDPS FEN1 FNTA G3BP1 GLCCI1 GMNN GNA13 GNAS
GNG5 GNL2 GNL3 GNPAT GOT2 GPR18 GSPT1 GTF2A1 GTF2A2 HCFC1 HDAC1 HDGF HIGD2A HLA-C HLA-DPA1 HLA-DRB1 HMGA1 HMGN1 HNRNPA2B1 HNRNPAB HNRNPUL1 IARS1 IDI1 IFI16 IGHM
IMMT IRAG2 IRAK1 ISCU JAK1 KARS1 KIF5B KLHL6 KPNB1 LAMTOR1 LOC100093631 LRPPRC LRRC59 LRRFIP1 LSM14A LSM6 LUZP6 LYAR LYN MALSU1 MAP2K2 MAPK1IP1L MAT2A MAZ MBD2
MCAM MCCC2 MDH1 MDH2 ME2 MED30 METAP2 MFAP1 MIR1244-2 MKNK2 MRFAP1 MRPL16 MRPL3 MRPL34 MRPL36 MRPL39 MRPL57 MRPS21 MRPS5 MTMR12 MYL12B MZT2A MZT2B NACA NARS1
NASP NAT10 NDUFA1 NDUFA12 NDUFA13 NDUFA3 NDUFAF4 NDUFB10 NDUFB4 NDUFB9 NDUFC1 NELFCD NIFK NOL7 NOL9 NONO NOP10 NOP56 NOP58 NPIPA1 NSA2 NUP50 ODC1 OIP5-AS1 OLA1
OST4 OTUD4 PA2G4 PABPC3 PABPN1 PCBP1 PDCD10 PDCD6IP PEBP1 PEDS1-UBE2V1 PEG10 PELI1 PFDN1 PHB2 PIK3AP1 PKD1P1 PKM PLCG2 PMPCB PNP POLR2B POLR2L POLR3E POM121C POU2AF1
PPA1 PPM1G PPP1CC PPP1R18 PPP2CA PPP4R2 PPTC7 PRKAR2B PRKD2 PRMT1 PSMA6 PSMB4 PSMD1 PSMD14 PSMD6 PSME2 PSME3 PSMG1 PSMG2 PTDSS1 PTMA PTP4A2 PTPN18 PXK RAB5IF
RAB6C RABGGTB RAC1 RAC2 RAD23A RAN RARS1 RBM10 RBPJ RCC2 RFC4 RFTN1 RGCC RGS13 RHEB RLIM RNPS1 RPF2 RPL12 RPL24 RPL26 RPL30 RPL35A RPL36 RPL38
RPL5 RPL7L1 RPS11 RPS15 RPS18 RPS26 RPS28 RRM2 RSL1D1 RTN4 RTRAF SAP18 SASH3 SDHA SEC14L1 SEC31B SEPTIN2 SEPTIN7 SEPTIN9 SERINC4 SET SF1 SF3A1 SF3B2 SF3B6
SFPQ SKP2 SLC25A5 SLC44A1 SMARCA4 SMARCA5 SMNDC1 SNHG6 SNRNP200 SNRPA1 SNRPB2 SNRPD2 SON SORL1 SQLE SRI SRM SRP19 SRP68 SRRT SRSF6 SRSF7 SRSF9 SSB SSBP1
SSRP1 STK24 STRBP SYK SYVN1 TAF9 TBC1D1 TBC1D4 TCEA1 TCF3 TCL1A TCP1 TERF2IP TIAL1 TIMM17A TIMM23 TIMMDC1 TNPO3 TOMM5 TOMM6 TOMM70 TOP1 TOP2A TRA2B TRAP1
TRAPPC4 TRIM28 TRIP13 TRIR TSLIG1 TUBA1B TUBA1C TUBA4A TUBB TUBB3 TUBB4B TUBG1 TUFM TUG1 TXNDC5 TXNL1 UBA1 UBA52 UBE2C UBE2D2 UBE2Q1 UBE2R2 UBE2T UBE3A UBL5
UCHL3 UGP2 UPF3A UQCRFS1 UTP18 UXT VAPA VDAC2 WASF2 WTAP YBX1 YTHDF2 YWHAB YWHAE YWHAQ ZC3H15 ZCRB1 ZNF385B ZNF706

Decreased expression (390):
P4HB NUDT21 LYPLA1 RPL41 PTGES3 LOC728026 RPL10A CDV3 HSPD1 STT3A P4HA1 HSPA4 PRKCI SRSF10 PPP2R5E IGHV4-31 EIF5A PTPRC TFRC USP34 MATR3 CXCR4 RPS2 LBR TPD52
NUTF2 ARMC1 HSP90B1 SYNE2 MIB1 ZRANB2 CDC42 EEF1A1P9 HNRNPA1 MAPRE1 IGLC7 STIP1 PNN CBX3 OGT CYAT1 MORF4L1 BZW1 YBX3 ARHGDIB NUFIP2 H3-3B CRNDE IGF2BP3 EZR
EGLN1 UBE2H HNRNPK RAP2B KLRK1 HSPH1 DHX9 RPS7 GRK2 CCNC PTPRO MT1X PRDX5 SEL1L3 H2AZ1 BACH2 RPL18AP3 ATP5MG C6orf62 LOC100190986 EIF4B PMAIP1 ALDOA TAGLN2 B2M
DAZAP2 ALDH5A1 MAD2L1 SLC16A1 STAG2 SF3B1 HMGB2 LARP4B TMEM165 EIF4A2 NUSAP1 SARAF MORF4 GGA2 PDIA4 RUBCNL CD164 RPL17 SRSF2 GNB1 G3BP2 TMEM135 PGAM1 SLC38A1 DNAJA1
HERPUD1 ANP32E MYL6 MIF SNRPB NFE2L2 KMT2E GTF2I TOMM20 BCAT1 TPR PHTF2 TMPO ENO1 HNRNPH1 ATP2B1 MBNL1 PAICS CLINT1 SHMT2 HSPA8 CLEC2D SLC7A5 NOLC1 RPL9
LNPEP ETS1 YWHAZ PSAT1 SLIRP KDM3A ZNF292 EEF2 BNIP3 RPL18 MT1HL1 HLA-A ACTG1 RPL4 YY1 PNRC2 UBE2J1 SLC16A7 CYBA BEND4 TMT1A PDIA6 HS2ST1 GAPDH RSL24D1
ASB13 COLCA1 CCT2 DICER1 ILF3 WNK1 BANF1 RAP2A MT1H SLC38A2 ATP5MJ CHORDC1 TMX1 MARCHF6 DCUN1D1 BCL11A BUB1 OAZ1 WSB1 C19orf48P RPS16 CDC37 HNRNPC PRKACB HACD3
ZNF652 RPS5 HINT1 RPS12 RPS6 TXNRD1 RHOH SUMO2 HLA-DRA RBBP4 SETP4 PSMD4 TMED8 PSMC3 RPS24 MAGOH SLC30A1 RPS15A SYNCRIP SRSF1 SAE1 PRKD3 SEH1L ACTR2 PCDH9
MALAT1 HSPA5 POLR2G LIMS1 PPP6R3 AK2 RPL29 FXR1 RPS19 RPL23A MT1F STK4 MT-ND6 PDAP1 DCP2 PPIB HNRNPA1P10 DDX6 ALYREF RPS23 EDEM3 PRKDC RNF13 ELF1 TMBIM6
RPL15 MT-ND2 LCP1 NAP1L4 MME DAD1 VDAC1 CDK6 TBL1XR1 DUT UBB UBC CD52 CIRBP RPL13 FUS PRP4K MT-ATP6 TFAM DDIT4 GPI H3P6 MYCBP2 POLR2E FLI1
PSMB3 CANX ST6GAL1 TMEM123 SUPT16H AHSA1 HMGB1 MDM2 HADHA IGL USP1 ACTR3 HK2 MZT1 FAM162A CFL1 DNAJC3 PGK1 TKT RPL7 NDC1 SLC2A5 PRPF40A SECISBP2 RPS10
RPS9 PRDX1 DDX17 DDX42 TM9SF3 RPL3 ZNF24 BNIP3L PALM2AKAP2 SRSF3 KRCC1 BTG1 CACYBP RPL8 IGLV2-23 RANBP2 PTBP1 HSP90AA1 HNRNPDL RRM1 GPANK1 MCL1 UGGT2 LOC286272 TNPO1
NORAD MTHFD2 SDHC TMED2 KMT2C GHITM EVI2A RPLP0 BCL6 RPS3A PTBP3 CBX5 TMSB4XP8 RHOA ZFAND6 SERBP1 MS4A1 GDI2 HNRNPU RPL13AP5 MSH6 ARL6IP1 NPM1 SYPL1 PDIA3
ANP32A LSM4 ZWILCH HNRNPM DNAJB14 CD79B CLIC4 CTCFL PSMC6 LAPTM5 RPN1 ZCCHC7 RPL34 ETNK1 EPRS1 GALNT1 HELLS NKTR RPL27A CDK2 ATF4 LOC727820 IGLL5 TOMM22 IGLC1
RPS8 CTCF RPS4X NEAT1 CNBP TM9SF2 TPT1 MFNG DDX3X RPL22 HMGN2 H4C3 IGHV3-23 RPL23 GABPB1-AS1 EEF1A1 NCOA3 IPO5 NADK ARF1 ARPC4 RPS3 RPL37A DAPP1 SLC25A36
FTL MT2A FOLR1 NUCKS1 RAD21 TCF4 HNRNPR ANXA7 TMEM14B LOC728825 EEF1G TRAM1 JMJD1C BCAS4 EIF2S3

Study: GDS1617
Link: http://www.ncbi.nlm.nih.gov/geo/query/acc.cgi?acc=GDS1617
